Lncrna Spermatogonial Retinoic Acid GSE99147 1
Mus musculus, Enrichr library RNAseq Automatic GEO Signatures Mouse

Study: GSE99147
Set type: genes differentially expressed between conditions of a GEO RNA-seq study

Up-regulated or higher (250):
Amot, Dlk1, Adamts5, Adamts1, Pcdhga8, Tbc1d30, Grem1, Tgfbi, Ltbp2, GM10801, Ly6a, Efna5, App, Etv1, Emilin1, Aldh1a3, Rin2, S100a11, Tgfbr2, Pgk1, C3, Dtna, Plxnc1, Thbs2, Serpina3g, Loxl1,
Adgrl2, Slpi, Pdgfc, GM10721, Hk2, Angptl4, Fbln2, Vcam1, Col4a2, Trib2, Ssc5d, Ano6, Anxa1, Ly6e, Rpl3-ps1, Ecm1, Cdh11, Glmp, Parp8, Flrt2, Tnc, Cdkn1a, Eno2, Sparc, Tm4sf1,
GM10717, Timp1, Jph4, Angptl2, Prelp, Timp3, Cdh13, Hmgn5, Xdh, Rspo2, Dnah5, Aebp1, Ccn4, Sall3, Cavin1, Gpc6, Vmn2r86, Sh3bp4, Mgp, Notch3, Gm8226, Tspan5, Ndrg1, Mapk11, Bgn,
Glrx, Anxa2, Slc1a3, Steap4, Cndp2, Rnd3, Tgif1, Lgr5, Serpina3h, Ccdc141, Trps1, GM10719, Col3a1, Cd44, Arhgdib, Gm7336, Map3k5, Spg21, Mmp14, Naip1, Cd34, GM10800, Ntn1, Zfp37, S100a4,
Fign, Ccn5, Cyp1b1, Spp1, Nrp1, Slc9a4, Eps8, Pcsk2, Tspan8, Cxcl12, Masp1, Rasa3, Lama4, C1ra, Niban2, Prlhr, Dpt, Fosl2, Oaf, Mest, Pcdh18, Serpina3n, Ybx3, GM10718, Galnt17,
Sphk1, Ptn, Ddit4, Csf1, Cask, Axl, Il6, Cspg4, Nrdc, Adamts7, Has2, Il1r1, Cebpd, Serpina3i, Ank3, AI607873, Slit2, Lrig1, Kitl, Postn, Myc, Gxylt2, Tlr2, Clip2, Arhgap24,
Ifitm1, Aff3, Mme, Macc1, Tspan11, Cdh4, Col6a3, Pip4k2a, Msn, Gpm6b, Lhfpl2, Ifi204, Emp3, Col6a2, Ahnak2, Svep1, Marcks, Pdgfra, Fam236f, Slc6a8, Wls, Serpinh1, Cp, Parp3, Cxcl1,
Nexn, Scin, Gnas, Mypop, Vim, Mgst1, Pde4b, Ifi202b, Angpt1, Osbpl3, Ass1, Vwa2, Pdgfrb, Cdkn1b, Mtch1, Fam13c, Bhlhe41, Glb1l3, Nefm, Klf6, Tgfbr3, Sat1, Sfxn3, Lmna, Il1rl1,
Enc1, Cbr2, Gm8752, Rasgrf1, Nrp2, Ifitm2, Tpi1, Ccl2, Ankrd1, Kif26b, Tmem178b, Col6a1, Cav2, Hsd11b1, Adgrl3, Tns2, Nr5a2, Col1a2, Ldha, Saa3, Actn2, Anxa5, Hmga2, Vcan, S100a6,
Ephx1, Col1a1, Dock4, Ccl7, Antxr2, Col4a1, Fas, Osmr, C1s1, Ptx3, Irf2bp2, Gm15459, Cav1, Idh2, Timp2, Wif1, Pcolce, Ctsl, Dclk1, Igfbp5, Ghr, Cst3, Fgf7, Pla2g7

Down-regulated or lower (250):
Abca3, Abcg1, Ablim2, Acaa1b, Acan, Acp5, Adap2, Adcy1, Adra2b, Agbl2, Agbl5, Ago4, Agpat3, Aifm2, Aipl1, Aldh2, Als2cl, Ankrd23, Ankrd39, Anpep, Arfgef2, Arhgef26, Armh4, Arnt2, Atp2a3,
Atp6v1c2, AU015836, Baiap2l1, Bcam, Bche, Bcl3, Bfsp1, Blvrb, Cacna1g, Cacna2d2, Cacng6, Ccdc88b, Ccnjl, Cd38, Cdkn2d, Cds1, Celsr2, Cep350, Cfap99, Chchd10, Chd5, Chga, Cisd3, Clgn, Clic6,
Clstn2, Cntfr, Col8a2, Coro1a, Coro2a, Creg2, Crxos, Cyp26a1, Cyp26b1, Cyp26c1, Dact2, Dcbld2, Dedd, Dhrs3, Dlgap5, Dmxl1, Dna2, Dnah1, Dnajc12, Dok4, Dppa2, Efcc1, Eif2ak4, Elavl3, Elovl2,
Enpp4, Entpd2, Entpd7, Epor, Eras, Erg, Esyt3, Extl1, Fa2h, Fam124a, Fam171b, Fap, Fbxo34, Fcho1, Fer1l4, Ffar2, Fgfr3, Gdf10, Gfra3, Gjb1, Glis2, Gm14644, Gm18609, Gm43595, Gpr157,
Gpr179, Gpx3, Greb1l, Gsdmd, Gstk1, Gstm4, Gucy1b1, H2-Q7, Herc3, Hpcal4, Hykk, Ildr2, Ints3, Iqgap3, Itga2, Kank4, Kcnc4, Kcng1, Kcnn3, Kif21b, Kit, Lama5, Larp6, Letmd1, Lgi3,
Lipe, Llgl2, Lrba, Lrrc36, Lrrc9, M1ap, Mab21l3, Mad1l1, Mal, Map4k4, Matn3, Med12l, Med16, Meioc, Mipep, Mras, Mtor, Myh7b, Mylk, Myrf, Myrip, N4bp2, Ncan, Nectin1, Nkx3-1,
Npr1, Nrip1, Nrip3, Nuak1, Odad3, Ogn, Osbp2, Pacsin1, Padi2, Pbx2, Pclo, Perp, Pfkfb4, Pgap4, Phf24, Pim1, Pkp1, Plat, Plxdc2, Ppl, Ppp1r1b, Ppp4r4, Prickle2, Prtn3, Ptprz1,
Rab11fip4, Rab3b, Rab3d, Rab43, Radil, Rap1gap, Rarb, Rbks, Rbm11, Rec8, Rgl3, Rgs10, Rhox10, Rhpn2, Rom1, Sack1f, Sall4, Scube1, Scube2, Sec14l2, Septin11, Sez6, Sh3d19, Shank2, Shd,
Shisa5, Shroom3, Sigirr, Skil, Slain2, Slc38a3, Slc4a3, Slc7a2, Slx1b, Snap91, Snta1, Sort1, Sowahb, Sparcl1, Spred2, Srcin1, Srms, Sstr2, St6gal1, Stard8, Stk32c, Stox1, Stra6, Stra8, Sulf1,
Tcaf2, Tcerg1l, Tcp11l2, Tex16, Tgm1, Themis2, Tlcd3a, Tle6, Tmem229b, Tmem59l, Tox2, Tph1, Trpc1, Tspan9, Vsir, Wdr91, Wnk2, Wnt7b, Wnt8b, Zfp423, Zfp872, Zfyve28, Zkscan2, Zmym3, Zswim5
